Organism: Homo sapiens
Source: Harmonizome dataset Tahoe Therapeutics Tahoe 100M Perturbation Atlas
Set type: drug perturbation
Association: gene-drug perturbation associations by differential expression of gene following drug perturbation
Measurement: gene expression by RNA-seq

Increased expression (100):
EXT1, NRIP1, FNDC3B, VCL, PALM2AKAP2, ZCCHC7, INTS6, GPC6, NRP2, PDLIM5, SEPTIN9, SMAD3, ZSWIM6, CXCL8, SERPINE1, KYNU, SPARC, ADM, EGFR, PALLD, TGFB2, NUP98, MYH9, HIVEP2, SAMD4A,
CRIM1, CMIP, PDE4D, GBE1, TGM2, RAD51B, RABGEF1, JAK1, P3H2, MSN, ELOVL5, CYB5R3, TFPI, ZFP36L1, SPTBN1, ASH1L, PAX8, ITGAV, MB21D2, CSF1, PHLDA1, CUX1, ANKRD17, LPP, MBNL1,
SEMA4A, FAT1, TIMP2, ABTB2, VMP1, CTBP2, PILRA, WASL, DST, GOSR2, P4HB, COPA, MKI67, PBX1, RIC8B, DOCK5, MYO1E, UBAP2, GDI2, ASAP1, LIMA1, MRTFA, EML4, CLIP2, ADAM17,
HUWE1, IQCJ-SCHIP1, SIK3, MAML2, TNS3, ATP13A3, RNF220, USP47, MAPKAPK2, BPTF, CPAP, SDK1, CRY1, TPST1, SRRM2, CREB5, MTAP, GLIS3, KCNMA1, SUCO, VEGFA, HERC4, CLIC4, BIRC3, STAT3

Decreased expression (100):
HSPA5, IGFBP3, HSP90B1, NAMPT, VIM, TMSB10, ASPH, RRBP1, TXNRD1, RPS4X, HSPB1, FTL, NUCKS1, LOC112694756, HSPD1, MARCKS, CANX, NAP1L1, CALU, GARS1, FTH1, RPL30, MAP1B, PABPC1, RPLP1,
ANXA2, LMNA, RPS6, KPNB1, RTN4, CP, GNAS, HMGB1, ZC3HAV1, CBX3, RNF213, HSP90AB1, TPM4, RPL12, EIF4A1, PFN1, RPS19, RPL19, S100A6, LMAN1, AKR1B1, RIPK2, IQGAP1, TUSC3, PDIA3,
SEC62, RAB2A, TKT, CD44, RPLP0, ARL6IP1, RPL23, RAD21, HSP90AA1, SDCBP, B2M, MAP3K2, RPL35, TRAM1, MAFG, ABCA1, RIGI, SEPTIN7, KLF6, RPL27A, SRP72, IRF2BP2, TAGLN2, GDF15, ARFGEF2,
GLS2, HDLBP, IFIH1, DDX5, RPS2, GAPDH, STAT1, CKAP4, MYADM, MTDH, CAV1, ERRFI1, WAC, RPS5, SPATS2L, KTN1, ANXA1, GGNBP2, RPL36, DDX17, MT2A, RAB1A, NOP58, RPL7, ITGB1

Set: Omeprazole (sodium)_A498
Omeprazole (sodium) perturbation in A498 cell line (Tahoe Therapeutics)
